bucladesine-842
Homo sapiens, Harmonizome dataset CMAP Signatures of Differentially Expressed Genes for Small Molecules

Set type: small molecule perturbation
Association: gene-small molecule associations by differential expression of gene following small molecule perturbation
Measurement: gene expression by microarray

Increased expression (97):
ADGRB2, AFAP1, AMACR, ANXA2P3, APOE, ARHGAP35, ARHGDIG, BTBD7, C5AR2, CA5BP1, CADM3, CCDC93, CCP110, CD52, CEP68, CLCN5, CORT, CUL2, CYLC1, CYP20A1, DCX, DHX29, DNAJB12, DNAJC28, DOK1,
ELF3, ENOX2, FCMR, FER1L4, FOXC1, FRMD8, GBP2, H2AC18, H3C2, IFT54, IFT70A, IPO8, ITGB5, KCNG1, KIAA0894, LIG3, LIG4, LNPEP, LRRC1, LYRM9, MAPK14, MCOLN3, MTCL2, MZT2B, NDRG2,
NEB, NHERF2, NKX3-2, NPIPB15, NRF1, OXTR, PCM1, PDE11A, PDLIM7, PDS5B, PIN4, PLAAT2, PLCB1, PLXNA1, PMS2P3, PPFIA3, PROS1, PVT1, RAB3D, RAB3IL1, RAMP1, RANBP1, RASA2, RBM12B-AS1, RREB1,
SGSM3, SH2D4A, SIPA1, SIRAL2, SLC20A2, SLC38A7, SNAPC5, SPRR2B, SSPN, SZT2, TEX261, TFG, TLK1, TPMT, TRIM66, UTP25, WDFY3, WDR91, WNK1, ZBTB33, ZKSCAN5, ZNF219

Decreased expression (100):
ABCC4, AGO3, ALOX12P2, ANKHD1, BAHCC1, BEX4, C5, C6orf47, CAMKMT, CARD8, CBX8, CCDC85C, CCNO, CEP162, CHEK2, CLN6, CLSPN, CRLF1, CWC25, DSE, DUSP8, EIF2AK2, EPPK1, FA2H, FBRS,
FSD1, GFPT2, GPATCH2L, GPRASP1, GTPBP2, GUCY1B2, GUF1, HOOK1, IFT81, IGFBP6, IP6K1, IRF2, IRF2BP1, IRF7, KATNIP, KCNN4, LHX6, LRIG1, LRRC49, MAP3K1, MAP9, MATK, MTSS2, NAG18, NECAB3,
NKAIN1, NUP42, PIGN, PMP22, POLR1B, POTEKP, PRR7, PTK6, PTTG3P, REPS2, RHBG, RIBC2, RNF2, RPS6KA4, SCN1B, SEMA4D, SGTA, SH2B3, SLC26A6, SLC2A8, SNHG3, SNX16, SPINK4, TAF13, TBC1D17,
TFAP4, TICAM1, TIGD6, TMUB2, TPST2, TRAPPC11, TSPAN14, USP36, VCPIP1, VEGFC, VKORC1, VPS11, WBP2, ZC3H3, ZCCHC8, ZFHX3, ZMYM1, ZNF134, ZNF532, ZNF551, ZNF669, ZNF787, ZNF813, ZNF862, ZW10
